Organism: Homo sapiens
Source: Harmonizome dataset Tahoe Therapeutics Tahoe 100M Perturbation Atlas
Set type: drug perturbation
Association: gene-drug perturbation associations by differential expression of gene following drug perturbation
Measurement: gene expression by RNA-seq

Increased expression (100):
GBE1, PRELID2, PGK1, EEF2, HSP90B1, UACA, MYH9, RPL35A, ZNF292, MT2A, ERO1A, TBC1D22A, ARL6IP1, ERRFI1, FAM117B, PLAUR, RAD51B, PNISR, MXI1, RAB6A, KIAA1217, TAX1BP1, APOLD1, POFUT4, RPL4,
FTL, FAM162A, PPP1R15A, TPR, LPP, SMC4, KDM7A, TMED2, HPCAL1, SLC25A36, RPL23, CTDSPL2, TAS2R14, ANKRD12, NUP58, KDELR1, UBE2E1, SLCO1B3, HNRNPH1, RBPJ, TMSB10, CRKL, CALR, SLC25A37, HILPDA,
GANAB, UBA6, TMEM41B, BRWD3, ACIN1, TOP2A, GAS2L3, MKI67, HERC3, FANCI, SERTAD2, UBXN7, HOOK2, LCORL, ESCO1, NEBL, PLOD2, SEMA3B, RIOK3, FBXL5, WDR45B, ASPH, VIM, GPATCH2L, RAB2A,
ZNF511, KAZN, HOXB3, MBNL2, GNAI3, NFE2L1, RPS29, DDIT4, ZMYM2, ANKRD36, ANGPTL4, CNOT7, ATL2, TUBGCP2, FHIP1A, INTS13, MLEC, ANKIB1, ATXN2L, RRM2, RAD21, RPL37A, LASP1, INSIG2, RPL26

Decreased expression (100):
GAPDH, AHNAK, HSP90AA1, RPS6, PABPC1, P4HB, EIF4G2, FAT1, IMMP2L, RPS2, LOC112694756, ZSWIM6, PATJ, ZFAND3, RBM39, POTEF, ASNS, PTMA, EZR, ASH1L, GPHN, NPM1, HDLBP, EEF1A1, CUX1,
PCBP2, LRPPRC, TASOR2, PKM, VCL, ENO1, NFAT5, EGR1, PRRC2B, TENM3, FRMD5, INTS6, USP34, PPP2R2A, DNAJC5, TAOK1, EIF4G1, FAF1, BRD2, RHOA, HSP90AB1, TTC17, EIF4G3, ARIH1, MCL1,
EIF3A, PAFAH1B1, LARP1B, KDM4C, EHMT1, ITGA2, HSPA9, SPTAN1, PPP6R3, VTI1A, TRA2B, CADPS, PRPF40A, GOLGA4, IPO7, APLP2, JMJD1C, DIAPH1, NF1, NKTR, RBMX, KDM2A, HNRNPU, CANX, TJP1,
ACACA, HNRNPA2B1, MSI2, MED13, CMIP, SIPA1L1, PIK3C2A, FUS, MARK3, HNRNPDL, RBM6, KMT2C, HNRNPC, LARP4B, VEGFA, PTPRG, WWC2, ZBTB20, RARS1, PRKDC, RAB10, MORF4L2, PKP4, SRSF4, TRIP12

Gene set: Flumatinib (mesylate)_HCT15
Flumatinib (mesylate) perturbation in HCT15 cell line (Tahoe Therapeutics)
